CPC006 HT29 6H-mln4924-11.1
Homo sapiens, Enrichr library LINCS L1000 Chem Pert

Set type: genes differentially expressed after treatment with a drug or compound
Resource: https://clue.io/

Up-regulated or higher (45):
- TOMM70 (translocase of outer mitochondrial membrane 70)
- SOX11 (SRY-box transcription factor 11)
- SYNGR3 (synaptogyrin 3)
- RREB1 (ras responsive element binding protein 1)
- ERLIN1 (ER lipid raft associated 1)
- CFH (complement factor H)
- MIA2 (MIA SH3 domain ER export factor 2)
- ABCA1 (ATP binding cassette subfamily A member 1)
- TCF12 (transcription factor 12)
- TM2D3 (TM2 domain containing 3)
- GRM1 (glutamate metabotropic receptor 1)
- POLD4 (DNA polymerase delta 4, accessory subunit)
- AVEN (apoptosis and caspase activation inhibitor)
- ADCYAP1 (adenylate cyclase activating polypeptide 1)
- UBE2C (ubiquitin conjugating enzyme E2 C)
- EP300 (EP300 lysine acetyltransferase)
- BNC2 (basonuclin zinc finger protein 2)
- CDHR1 (cadherin related family member 1)
- PCLAF (PCNA clamp associated factor)
- ALDOB (aldolase, fructose-bisphosphate B)
- RPA1 (replication protein A1)
- JPT2 (Jupiter microtubule associated homolog 2)
- PTK2B (protein tyrosine kinase 2 beta)
- CD40 (CD40 molecule)
- DPM2 (dolichyl-phosphate mannosyltransferase subunit 2, regulatory)
- PLXNA1 (plexin A1)
- HEBP1 (heme binding protein 1)
- TBC1D1 (TBC1 domain family member 1)
- VAV3 (vav guanine nucleotide exchange factor 3)
- B9D2 (B9 domain containing 2)
- RPL18 (ribosomal protein L18)
- TANC2 (tetratricopeptide repeat, ankyrin repeat and coiled-coil containing 2)
- APOOL (apolipoprotein O like)
- ERGIC3 (ERGIC and golgi 3)
- HSD17B11 (hydroxysteroid 17-beta dehydrogenase 11)
- PKP3 (plakophilin 3)
- CEP68 (centrosomal protein 68)
- CANT1 (calcium activated nucleotidase 1)
- LAMP2 (lysosome associated membrane protein 2)
- OGT (O-linked N-acetylglucosamine (GlcNAc) transferase)
- TANK (TRAF family member associated NFKB activator)
- HLTF (helicase like transcription factor)
- EDA2R (ectodysplasin A2 receptor)
- MVB12B (multivesicular body subunit 12B)
- CLU (clusterin)

Down-regulated or lower (30):
- ABCA5 (ATP binding cassette subfamily A member 5)
- ABCA6 (ATP binding cassette subfamily A member 6)
- AKR1C1 (aldo-keto reductase family 1 member C1)
- ARMH3 (armadillo like helical domain containing 3)
- ATXN2L (ataxin 2 like)
- AUP1 (AUP1 lipid droplet regulating VLDL assembly factor)
- C10orf95 (chromosome 10 open reading frame 95)
- CA14 (carbonic anhydrase 14)
- CARMIL1 (capping protein regulator and myosin 1 linker 1)
- CD164 (CD164 molecule)
- CDC14B (cell division cycle 14B)
- CHIC2 (cysteine rich hydrophobic domain 2)
- CLPP (caseinolytic mitochondrial matrix peptidase proteolytic subunit)
- COPS8 (COP9 signalosome subunit 8)
- CRB1 (crumbs cell polarity complex component 1)
- CRYZ (crystallin zeta)
- DDX19A (DEAD-box helicase 19A)
- DICER1 (dicer 1, ribonuclease III)
- DTNA (dystrobrevin alpha)
- ENPP1 (ectonucleotide pyrophosphatase/phosphodiesterase 1)
- EPB41L1 (erythrocyte membrane protein band 4.1 like 1)
- GFPT1 (glutamine--fructose-6-phosphate transaminase 1)
- HLA-DRA (major histocompatibility complex, class II, DR alpha)
- ICAM3 (intercellular adhesion molecule 3)
- LBP (lipopolysaccharide binding protein)
- NOS3 (nitric oxide synthase 3)
- NUBP2 (NUBP iron-sulfur cluster assembly factor 2, cytosolic)
- PCM1 (pericentriolar material 1)
- PSMD10 (proteasome 26S subunit, non-ATPase 10)
- TMCO1 (transmembrane and coiled-coil domains 1)
